CPC005 A375 24H-e6 berbamine-10.0
Homo sapiens, Enrichr library LINCS L1000 Chem Pert

Set type: genes differentially expressed after treatment with a drug or compound
Resource: https://clue.io/

Up-regulated or higher (96):
- DLGAP1 (DLG associated protein 1)
- GHR (growth hormone receptor)
- C11orf58 (chromosome 11 open reading frame 58)
- ARF6 (ARF GTPase 6)
- AKR1A1 (aldo-keto reductase family 1 member A1)
- MSH6 (mutS homolog 6)
- CDC20 (cell division cycle 20)
- TCF21 (transcription factor 21)
- ZWINT (ZW10 interacting kinetochore protein)
- TALDO1 (transaldolase 1)
- CLIC1 (CLIC family member 1)
- RFPL2 (ret finger protein like 2)
- NR3C1 (nuclear receptor subfamily 3 group C member 1)
- PLXNA1 (plexin A1)
- DBI (diazepam binding inhibitor, acyl-CoA binding protein)
- TANC2 (tetratricopeptide repeat, ankyrin repeat and coiled-coil containing 2)
- ING1 (inhibitor of growth family member 1)
- TMEM258 (transmembrane protein 258)
- ZXDC (ZXD family zinc finger C)
- ECEL1 (endothelin converting enzyme like 1)
- CIZ1 (CDKN1A interacting zinc finger protein 1)
- DSG2 (desmoglein 2)
- ZXDB (zinc finger X-linked duplicated B)
- DCPH1 (damage control phosphatase 1)
- BRCA2 (BRCA2 DNA repair associated)
- KCNMA1 (potassium calcium-activated channel subfamily M alpha 1)
- CHAC1 (ChaC glutathione specific gamma-glutamylcyclotransferase 1)
- FZD9 (frizzled class receptor 9)
- ASGR2 (asialoglycoprotein receptor 2)
- CDK13 (cyclin dependent kinase 13)
- ABL1 (ABL proto-oncogene 1, non-receptor tyrosine kinase)
- SMC1A (structural maintenance of chromosomes 1A)
- ZWILCH (zwilch kinetochore protein)
- PPP2R5B (protein phosphatase 2 regulatory subunit B'beta)
- CLPX (caseinolytic mitochondrial matrix peptidase chaperone subunit X)
- SRC (SRC proto-oncogene, non-receptor tyrosine kinase)
- CDK2AP1 (cyclin dependent kinase 2 associated protein 1)
- GPR12 (G protein-coupled receptor 12)
- CLCN7 (Cl-/H+ antiporter 7)
- CTSE (cathepsin E)
- CDK10 (cyclin dependent kinase 10)
- ALG12 (ALG12 alpha-1,6-mannosyltransferase)
- EPPK1 (epiplakin 1)
- LIMCH1 (LIM and calponin homology domains 1)
- EMC8 (ER membrane protein complex subunit 8)
- WSB1 (WD repeat and SOCS box containing 1)
- CA12 (carbonic anhydrase 12)
- CLTA (clathrin light chain A)
- MAPRE3 (microtubule associated protein RP/EB family member 3)
- ITGB5 (integrin subunit beta 5)
- KANSL1L (KAT8 regulatory NSL complex subunit 1 like)
- DTL (denticleless E3 ubiquitin protein ligase adapter)
- EP400 (E1A binding protein p400)
- KCNK7 (potassium two pore domain channel subfamily K member 7)
- FBXO24 (F-box protein 24)
- TCP10L (t-complex 10 like)
- TG (thyroglobulin)
- TENT4A (terminal nucleotidyltransferase 4A)
- DCAF11 (DDB1 and CUL4 associated factor 11)
- RAD50 (RAD50 double strand break repair protein)
- JMJD7 (jumonji domain containing 7)
- ABCE1 (ATP binding cassette subfamily E member 1)
- COX5A (cytochrome c oxidase subunit 5A)
- APOC4 (apolipoprotein C4)
- EPRS1 (glutamyl-prolyl-tRNA synthetase 1)
- APMAP (adipocyte plasma membrane associated protein)
- LRTM1 (leucine rich repeat transmembrane protein 1)
- CACYBP (calcyclin binding protein)
- CR2 (complement C3d receptor 2)
- CFAP45 (cilia and flagella associated protein 45)
- CDK2 (cyclin dependent kinase 2)
- DNAJC9 (DnaJ heat shock protein family (Hsp40) member C9)
- ARHGAP28 (Rho GTPase activating protein 28)
- AKIRIN2-AS1
- RIMS2 (regulating synaptic membrane exocytosis 2)
- ZNF329 (zinc finger protein 329)
- NAXD (NAD(P)HX dehydratase)
- CXCL11 (C-X-C motif chemokine ligand 11)
- CHRDL1 (chordin like 1)
- GNB5 (G protein subunit beta 5)
- PRKCI (protein kinase C iota)
- IGF1R (insulin like growth factor 1 receptor)
- CBFA2T2 (CBFA2/RUNX1 partner transcriptional co-repressor 2)
- ARID4B (AT-rich interaction domain 4B)
- DCAF6 (DDB1 and CUL4 associated factor 6)
- LMF2 (lipase maturation factor 2)
- CYP2E1 (cytochrome P450 family 2 subfamily E member 1)
- DLGAP4 (DLG associated protein 4)
- COCH (cochlin)
- ALDH4A1 (aldehyde dehydrogenase 4 family member A1)
- BATF (basic leucine zipper ATF-like transcription factor)
- ITGB6 (integrin subunit beta 6)
- SRPK3 (SRSF protein kinase 3)
- NOTCH1 (notch receptor 1)
- INF2 (inverted formin 2)
- PTK2B (protein tyrosine kinase 2 beta)

Down-regulated or lower (56):
BEND5 ADRA1A TES BID ZNHIT2 UBE3C ADGRB1 COX7C NIPSNAP1 DPF2 SUB1 DHRS2 NR3C2 FAM222B NR3C1 ATG9A DYNLL1 IL16 CTRB2 CDKN2A ACKR4 ADCK2 APEH ANO10 FAM234B
HOXB8 CA5BP1 ADRB3 ATXN7L1 ATP6V1D ZNF783 URI1 C2 DAXX GATA3 GPLD1 ZNHIT3 CHRNA4 TLE1 BAHD1 LINC00472 SMYD3 CLDN7 NPRL3 ZNHIT6 AMD1 ASMT WASF3 BLK WASHC3
ZNF79 DVL2 TBC1D9 AFF3 OSM GMIP
